ML-141
Homo sapiens, Enrichr library LINCS L1000 Chem Pert Consensus Sigs

Set type: genes differentially expressed after treatment with a drug or compound
Resource: https://maayanlab.cloud/sigcom-lincs/#/Download

Up-regulated or higher (248):
SLBP, GLUL, MAGEA6, FGB, UGT2B4, GAREM1, MAP2, NSFL1C, ORM1, GRB14, PCNA, S100A14, PLCB1, XAF1, HPGD, TMEM45A, GUCY1A1, ZBED2, ANKRD12, CDC20, YME1L1, EIF2S3, MZT2A, BAD, KIN,
FADS3, TCF4, ABHD17B, ACTN1, UAP1, PTHLH, CDS2, FRMD4B, APBB2, TNS3, BACE2, DNAJB9, AKR1C2, CA2, RHOD, TGIF1, KRT17, LBP, FIS1, DDX21, POGK, CCL18, NRCAM, DMTF1, DAD1,
FN1, HMGCS2, SAP30, PIK3R1, OLA1, HSPA14, NCOA6, CDO1, CYB5A, CD14, DST, ACD, CHMP2B, NEDD9, MTUS1, IGFBP6, RAB13, CAV1, ARHGEF12, APEX1, RAB38, KCNJ15, CASP7, FNDC3B, CA12,
EIF4G1, CCN2, PMM2, ARPP19, ACKR3, NDRG2, SH3TC1, PPP1R14B, CLNS1A, MXRA5, TRIB3, FMO3, IFI27, ZNF91, SLC39A6, PTER, STX1A, CYB5R2, SNX5, VPS72, RETREG1, ATP6V0E2, APMAP, AUTS2, MAGEA3,
ECM1, RYBP, SDC4, NINJ1, RHOB, SLC2A10, IL17RB, ISG20, CKS2, QKI, TRIM29, HSP90AA1, GRK2, ZFHX4, SAT1, PKM, AKR1C1, COBLL1, STK39, SLCO4A1, PLEKHB1, WFDC2, KLF6, MKNK1, CRP,
CHD4, TAGLN2, TMEM243, PRPF18, HMG20B, MFAP2, TXNDC9, ID3, TPM4, HSD17B4, ANXA5, RBP4, MAOA, CRK, RRBP1, ABAT, GPRC5A, LRRFIP1, ABLIM3, MYO5C, GLUD2, BZW1, PSD3, TCN1, VSIG4,
JMJD6, CCDC86, OLFML2B, PCLAF, KRT5, PRKCZ, MS4A3, KRT7, PWP1, EGFL6, ARHGAP32, TPBG, MT1X, DSTN, RIN2, NQO1, SLC16A1, PAWR, AKR1C3, GAB2, FHL1, PLAAT3, BHMT2, ETNPPL, MET,
ELANE, SLC1A1, SLC31A2, SCGB1D2, SIK1, ID2, LITAF, LMO3, GOLIM4, ANKRD11, CIAO3, NAT1, TPD52L1, ZW10, ID1, FEZ1, NEBL, FBN2, ANXA3, SLC75A1, STK26, RBM39, CDKN1B, KLF9, KRT14,
ADAM10, ANO1, CTSH, NRGN, ASAP2, SPINK1, SERPINB2, ASPH, KIF3B, BMP2, F13A1, SLC17A5, SLPI, DOCK4, MME, ACSL3, AK4, DTX4, CDC123, SETBP1, SCGB2A2, DAPK1, RBBP8, TNFAIP8, CD163,
LMO4, PFKFB3, BGN, BLNK, SERPINB5, FOXG1, EXT1, EMP1, PPARD, ARAP2, PITX1, CRYAB, CUEDC1, TMEM123, TIMP3, CD9, FOXD1, S100P, BCAR3, CLC, KIF16B, FLNA, PLP1

Down-regulated or lower (240):
ABCG2, ACAT2, ACE2, ACLY, ACO2, ACSL5, ACTA2, ACTG2, ADGRE5, ADSL, AGR2, AHSP, AKAP7, AKR7A2, AKR7A3, ANK2, ANXA1, AOC1, APBA2, ARL4A, ASS1, ASXL2, ATP1A1, ATP5PD, ATXN7,
BCL11B, C7, CACNA1A, CASP10, CBX7, CCL20, CD36, CD3D, CD3E, CD3G, CD7, CD96, CDC42EP4, CDKN2C, CEACAM5, CES3, CHAC1, CHGA, CHGB, CHP2, CHST2, CITED2, CLCA1, CLEC7A, CNN1,
COCH, COL15A1, COTL1, COXFA4, CPVL, CRISP3, CRISPLD2, CSGALNACT1, CSNK2B, CST1, CTH, CTSW, CUTA, CXCL12, CYC1, CYCS, DDX42, DEFA5, DEFA6, DEGS1, DES, DHRS11, DIRAS3, DLK1, DNMT3B,
DPP4, DPYD, DPYSL3, E2F2, EIF3D, ELOVL5, EPS8, FNBP1, FRZB, FYB1, G3BP2, GALC, GGT1, GIMAP6, GMPR, GPA33, GPATCH8, GPRASP1, GREM1, GSE1, GTPBP8, GYPC, HBB, HBZ, HDAC9,
HIPK1, HLA-DPA1, HLA-DQA1, HMGN2, HOXC6, HS2ST1, ICAM2, IKBKE, IL27RA, IL7R, INSL3, INSM1, ITGA4, ITK, ITM2A, JPT1, KEL, KLF1, KLHDC8A, KLK2, KLK3, LCK, LCP1, LGALS2, LHFPL6,
LMOD1, LRP8, LXN, LY75, LY86, MAPK1IP1L, MARCKSL1, MRPS7, MSMB, MUC16, MYBL1, MYH11, NAAA, NEFH, NEK2, NELL2, NEU1, NEUROD1, NID1, NID2, NKG7, NLGN4X, NPTX2, NPTXR, NPY1R,
NR2F1, NR4A2, NTS, NUP210, NUP85, OLFM1, OLFM4, PAQR3, PARM1, PBLD, PCSK1, PDE9A, PDLIM3, PDZK1IP1, PEG3, PID1, PIEZO1, PIK3CA, PITPNC1, PKN2, PLAC8, PLN, PNMA1, POLG2, PPOX,
PRKAR2B, PRKCB, PRUNE2, PTDSS1, QTGAL, RBM38, RBP1, RDH11, REG1A, REG1B, REG3A, RNASE6, RNF144A, RNF167, ROBO1, RRM2, S100A7, SCG2, SELENOW, SEMA4C, SERPINB6, SERPINE2, SLC22A4, SLC30A1, SLC35G2,
SLC38A10, SLC44A4, SLC4A4, SLC5A1, SLC5A6, SLURP1, SORD, SST, STAG2, STAR, STK10, STUB1, SUCO, SUN1, SUSD4, SUV39H1, TARP, TCTA, TESC, TFRC, TGOLN2, TIMM9, TMEM14B, TMEM158, TMOD1,
TPPP3, TRIB2, TRMT5, TRPV2, TSPAN8, TUBB2A, TUBB2B, UQCR10, USP13, VPS28, WBP2, WFDC1, WT1, ZBTB18, ZFPM2
